Set: NPEPPS
Species: Homo sapiens
Database: Harmonizome dataset CM4AI KOLF21J CRISPRi Gene Perturbation Atlas
Description: aminopeptidase puromycin sensitive. This gene encodes the puromycin-sensitive aminopeptidase, a zinc metallopeptidase which hydrolyzes amino acids from the N-terminus of its substrate. The protein has been localized to both the cytoplasm and to cellular membranes. This enzyme degrades enkaphalins in the brain, and studies in mouse suggest that it is involved in proteolytic events regulating the cell cycle. [provided by RefSeq, Jul 2008] (NCBI Entrez Gene Database, 9520)
Set type: gene perturbation
Association: gene-gene perturbation associations by differential expression of gene A following perturbation of gene B
Measurement: gene expression by RNA-seq

Increased expression (202):
KCNC2, DSPP, SLC1A7, CIB4, NEU4, SLC46A2, RNF222, ZMYND12, GCSAM, TCEA3, NLRC3, CXCR5, SPINK6, CXCL2, BIN2, TEX29, ADAM18, ESPNL, OPN1MW, WNT11, STAB1, GIPC3, EBF3, NRN1, ZNF503,
SPINK4, FAM153A, TAS2R3, OR8A1, RPL22L1, VTN, PIGZ, LAPTM5, GPR22, CA9, GNAT1, LPA, RGPD3, SLC28A3, UMODL1, SOWAHB, GMNC, ANKRD34A, C12orf71, CELA3A, PCDHB6, TM4SF20, SLC25A41, SLC22A13, FETUB,
CEP295NL, ZNF716, MAS1, IL12RB1, LY6H, OR51M1, TMEM40, ABCC12, ABCC11, SLC2A5, SRGN, FRG2C, TYROBP, NTS, ZNF727, CBLIF, H2BC3, DEFB131A, LY6L, C1orf232, TEX53, FAM228A, OSTN, CSAG2, ACTL10,
VSX2, LIX1, CYP3A4, LRIT3, TLR6, PGC, COXFA4L2, C1QTNF9, CCR3, ORC5, TSPO2, SAA4, ALG10B, FAM131C, LTB, LTK, CIMIP7, ITIH2, CRTAM, CCDC154, KCNK4, ZNF132, EREG, TIGD3, HKDC1,
SLC6A12, NUPR1, PALMD, IL17REL, ARMCX5, SUN3, LIMS3, AGR2, GNG8, CMTM5, KRT15, RPA4, LMOD2, SERPINA6, UBXN10, LHX2, ORM1, NKX6-3, FAIM2, SERPINB2, CLEC18B, SIDT1, ZIM2, GFRAL, IL1B,
FADD, APOBEC3A, COL6A5, EGR2, IGF2, KLK3, C8G, VTCN1, TEX35, SLC10A5, TCN1, MAGEC3, MMP13, TAS2R41, FGF6, ANGPTL5, TWIST1, CTAG2, APOA5, NAT16, NRGN, NPAS4, NMUR1, IL18R1, APOL6,
CCDC83, PODN, APOL4, HHIPL2, FGF23, KLHDC8A, CPO, SF3B5, PEX13, GPR137B, PTGFRN, MYOF, KPNB1, FLOT1, SLC8B1, GRIP1, EPHX1, FBXO28, RAB11B, ACTA1, USP4, CCDC126, CDC50A, ITGAM, BEX3,
PITX3, RMND5B, RANBP2, H2AC4, ZNF398, RAB7B, GLS2, HIKESHI, TMEFF2, MECP2, DPYSL3, KLHL15, RUSF1, MAPK1, CRCP, FOXB1, CAPZA2, SIMC1, MLST8, RAD23A, POP1, TSPYL1, RUBCNL, METTL2B, SBNO2,
LYSET, RPRD1B

Decreased expression (93):
GRIN3B, RTBDN, SPATA32, PLAG1, MAPK11, TSPAN32, CPNE8-AS1, HDX, KLHL33, AKR1D1, KLHL41, SLITRK1, GH2, FGF18, RGPD4, F7, DLX4, C2orf78, ITIH6, RNASE6, DNAH8, MSC, PKP1, LCP1, GOLGA6C,
LAIR1, SLC22A8, GOLGA8R, FTCDNL1, DRC1, SYT15B, TMEM238L, SERPINB8, FCRLB, SLC38A8, FZD1, PIRT, RAG2, EIF2S3B, HAO2, SLC30A10, MYO19, NPEPPS, PRICKLE1, RTTN, ADAM32, PPP3CA, C8orf33, SYCE3, CFAP61,
FCRL5, INKA2, TRIM52, TEX46, FKBP15, ENPP4, SLC24A2, RWDD2B, IBA57, PTPN9, SMIM1, HIRA, ZSCAN2, CRLF2, VSTM1, AK7, CHMP5, TCEANC, DCLK2, ANKZF1, MUC16, HLA-DMB, DNAH10, MROH6, CHRM3,
RASGRP3, NOL3, SERPINI1, C1orf74, JPH4, FBN1, UTF1, H2BC10, TXLNA, ZC3HC1, CBX6, ACSS3, PIGL, MASP2, C16orf89, SNX25, C22orf23, HMG20B
